# Ticagrelor

Organism: Homo sapiens
Source: Harmonizome dataset DeepCoverMOA Drug Mechanisms of Action
Set type: drug perturbation
Association: gene-small molecule associations by differential expression of gene following small molecule perturbation
Measurement: protein expression by mass spectrometry

High expression (99):
TCIRG1 VPS37B ABHD2 CHPF MCL1 PLXNA3 SEZ6L2 ATF6B FLCN GPRASP2 IFRD1 THEMIS2 ZNF451 USP20 HEXIM2 CECR2 PALB2 NR1H2 RAB27B SYN2 ENTPD7 TTC13 ZNF57 SETD5 ZNF341
NRP1 PACRGL UPP1 ERBB3 FADS3 CCDC28A FBXO31 ZNF675 SNX25 GSTM5 AOC1 JRKL DERPC FBXL3 PCNX1 CLN8 PPP1R15A B3GNT3 FNIP1 ZWINT LAMC2 ARL6IP6 ZNF564 RPGR NT5E
H2AC18 ETV5 CERK SREBF2 ZNF189 PMFBP1 BCO2 PRELID3B C1QTNF3 ZMAT5 RNF141 OSBPL7 THAP3 STK36 RIBC2 GPBP1 SPOP CCDC110 TRAK2 NIBAN1 RNF4 HHEX GAS6 GAS2L3 DOCK11
NHEJ1 BBS1 ARL13B ERN1 SLC44A2 UTP14C DCLRE1A NUDT14 TMEM39B HSPA13 G2E3 CABLES2 BORCS7 B4GALT4 C6orf89 AHR AFAP1L1 DEGS1 PEX7 PPP1R14B BRCA2 H6PD PCBD1 SLC25A52

Low expression (99):
- NRIP1 (nuclear receptor interacting protein 1)
- HIVEP1 (HIVEP zinc finger 1)
- IGFBP6 (insulin like growth factor binding protein 6)
- DHRS3 (dehydrogenase/reductase 3)
- SRGAP3 (SLIT-ROBO Rho GTPase activating protein 3)
- PPP1R12B (protein phosphatase 1 regulatory subunit 12B)
- TSKU (tsukushi, small leucine rich proteoglycan)
- CDC26 (cell division cycle 26)
- MRPL35 (mitochondrial ribosomal protein L35)
- MOCS1 (molybdenum cofactor synthesis 1)
- MIEN1 (migration and invasion enhancer 1)
- RAB37 (RAB37, member RAS oncogene family)
- INPP5J (inositol polyphosphate-5-phosphatase J)
- SCD (stearoyl-CoA desaturase)
- TMBIM6 (transmembrane BAX inhibitor motif containing 6)
- RNF220 (ring finger protein 220)
- TINAGL1 (tubulointerstitial nephritis antigen like 1)
- GVINP1 (GTPase, very large interferon inducible pseudogene 1)
- SPATA2 (spermatogenesis associated 2)
- RNF145 (ring finger protein 145)
- ZBED4 (zinc finger BED-type containing 4)
- IQCJ-SCHIP1 (IQCJ-SCHIP1 readthrough)
- ADPRH (ADP-ribosylarginine hydrolase)
- ELF3 (E74 like ETS transcription factor 3)
- CACNB3 (calcium voltage-gated channel auxiliary subunit beta 3)
- TANGO2 (transport and golgi organization 2 homolog)
- FAM89A (family with sequence similarity 89 member A)
- GFOD2 (Gfo/Idh/MocA-like oxidoreductase domain containing 2)
- INTU (inturned planar cell polarity protein)
- UNC5B (unc-5 netrin receptor B)
- BOK (BCL2 family apoptosis regulator BOK)
- BCL2L12 (BCL2 like 12)
- SMAD3 (SMAD family member 3)
- RNF170 (ring finger protein 170)
- BDNF (brain derived neurotrophic factor)
- RLIM (ring finger protein, LIM domain interacting)
- CDON (cell adhesion associated, oncogene regulated)
- TEP1 (telomerase associated protein 1)
- ZNF174 (zinc finger protein 174)
- UNC13D (unc-13 homolog D)
- IFFO2 (intermediate filament family orphan 2)
- SPC24 (SPC24 component of NDC80 kinetochore complex)
- MTSS2 (MTSS I-BAR domain containing 2)
- LTBP3 (latent transforming growth factor beta binding protein 3)
- PKHD1L1 (PKHD1 like 1)
- ANO8 (anoctamin 8)
- PHLPP1 (PH domain and leucine rich repeat protein phosphatase 1)
- SHC4 (SHC adaptor protein 4)
- KALRN (kalirin RhoGEF kinase)
- FBXL14 (F-box and leucine rich repeat protein 14)
- FITM2 (fat storage inducing transmembrane protein 2)
- GPRC5B (G protein-coupled receptor class C group 5 member B)
- ZFAND3 (zinc finger AN1-type containing 3)
- MED25 (mediator complex subunit 25)
- CNEP1R1 (CTD nuclear envelope phosphatase 1 regulatory subunit 1)
- MRC2 (mannose receptor C-type 2)
- TATDN2 (TatD DNase domain containing 2)
- B4GALT3 (beta-1,4-galactosyltransferase 3)
- ABHD13 (abhydrolase domain containing 13)
- FSD1L (fibronectin type III and SPRY domain containing 1 like)
- KMT2B (lysine methyltransferase 2B)
- ASIC1 (acid sensing ion channel subunit 1)
- MFSD6 (major facilitator superfamily domain containing 6)
- STYX (serine/threonine/tyrosine interacting protein)
- COBL (cordon-bleu WH2 repeat protein)
- MARCHF7 (membrane associated ring-CH-type finger 7)
- RBL2 (RB transcriptional corepressor like 2)
- RFXAP (regulatory factor X associated protein)
- MTRF1L (mitochondrial translation release factor 1 like)
- PRKAA2 (protein kinase AMP-activated catalytic subunit alpha 2)
- EEF1A1 (eukaryotic translation elongation factor 1 alpha 1)
- GCNT1 (glucosaminyl (N-acetyl) transferase 1)
- FGD6 (FYVE, RhoGEF and PH domain containing 6)
- TLE5 (TLE family member 5, transcriptional modulator)
- ADM (adrenomedullin)
- GID8 (GID complex subunit 8 homolog)
- MRPL34 (mitochondrial ribosomal protein L34)
- GATD1 (glutamine amidotransferase class 1 domain containing 1)
- RIOX1 (ribosomal oxygenase 1)
- CYP24A1 (cytochrome P450 family 24 subfamily A member 1)
- VCAN (versican)
- SMIM26 (small integral membrane protein 26)
- PARPBP (PARP1 binding protein)
- DST (dystonin)
- ACTBL2 (actin beta like 2)
- CLN3 (CLN3 lysosomal/endosomal transmembrane protein, battenin)
- AURKAIP1 (aurora kinase A interacting protein 1)
- CNST (consortin, connexin sorting protein)
- HELB (DNA helicase B)
- TFDP2 (transcription factor Dp-2)
- APBB1 (amyloid beta precursor protein binding family B member 1)
- RUSC2 (RUN and SH3 domain containing 2)
- TOX2 (TOX high mobility group box family member 2)
- BAIAP2 (BAR/IMD domain containing adaptor protein 2)
- NR1D2 (nuclear receptor subfamily 1 group D member 2)
- SYDE2 (synapse defective Rho GTPase homolog 2)
- RPE (ribulose-5-phosphate-3-epimerase)
- ALDH1A3 (aldehyde dehydrogenase 1 family member A3)
- ZNF827 (zinc finger protein 827)

Link: https://pubchem.ncbi.nlm.nih.gov/compound/9871419
